Gene set: CRCGN008_HEPG2_24H:P08
Species: Homo sapiens
Database: Harmonizome dataset Carcinogenome Chemical Perturbation Carcinogenicity Signatures
Description: BRD-K63993117 20.3 um perturbation at 24 h in HEPG2 (Carcinogenome)
Set type: small molecule perturbation
Association: gene-small molecule perturbation associations by differential expression of gene following small molecule perturbation
Measurement: gene expression by L1000 assay

Increased expression (27):
- CHN1 (chimerin 1)
- RPL39L (ribosomal protein L39 like)
- E2F2 (E2F transcription factor 2)
- PPARG (peroxisome proliferator activated receptor gamma)
- ADGRE5 (adhesion G protein-coupled receptor E5)
- UBQLN2 (ubiquilin 2)
- ADRB2 (adrenoceptor beta 2)
- GPER1 (G protein-coupled estrogen receptor 1)
- BACE2 (beta-secretase 2)
- SNAP25 (synaptosome associated protein 25)
- CCL2 (C-C motif chemokine ligand 2)
- ABHD4 (abhydrolase domain containing 4, N-acyl phospholipase B)
- SRC (SRC proto-oncogene, non-receptor tyrosine kinase)
- RALGDS (ral guanine nucleotide dissociation stimulator)
- CYCS (cytochrome c, somatic)
- TBPL1 (TATA-box binding protein like 1)
- PRR15L (proline rich 15 like)
- KCNK1 (potassium two pore domain channel subfamily K member 1)
- KIF5C (kinesin family member 5C)
- IKBKE (inhibitor of nuclear factor kappa B kinase subunit epsilon)
- NSDHL (NAD(P) dependent 3-beta-hydroxysteroid dehydrogenase NSDHL)
- EPHA3 (EPH receptor A3)
- USP6NL (USP6 N-terminal like)
- RPS6KA1 (ribosomal protein S6 kinase A1)
- MINDY1 (MINDY lysine 48 deubiquitinase 1)
- SMARCD2 (SWI/SNF related BAF chromatin remodeling complex subunit D2)
- CDK19 (cyclin dependent kinase 19)

Decreased expression (14):
- OXA1L (OXA1L mitochondrial inner membrane insertase)
- KDM3A (lysine demethylase 3A)
- CASP7 (caspase 7)
- LDHD (lactate dehydrogenase D)
- VAT1 (vesicle amine transport 1)
- VDAC1 (voltage dependent anion channel 1)
- CAPN1 (calpain 1)
- PRPF4 (pre-mRNA splicing tri-snRNP complex factor PRPF4)
- ERO1A (endoplasmic reticulum oxidoreductase 1 alpha)
- TCEAL4 (transcription elongation factor A like 4)
- EXT1 (exostosin glycosyltransferase 1)
- NRIP1 (nuclear receptor interacting protein 1)
- ST6GALNAC2 (ST6 N-acetylgalactosaminide alpha-2,6-sialyltransferase 2)
- ERBB2 (erb-b2 receptor tyrosine kinase 2)
